Organism: Homo sapiens
Source: Enrichr library RummaGEO DrugPerturbations 2025
Set type: genes differentially expressed after treatment with a drug or compound
Resource: https://rummageo.com/

Up-regulated or higher (474):
AADAC, ABCB1, ABCF2-H2BK1, ABHD12, ACKR1, ACSM4, ACSM5, ACTG1, ACVRL1, ACY3, ADAMTS20, ADRA2B, ADRA2C, AFAP1L2, AIFM2, AKR1C1, AKR1C2, AKR1C3, ANKRD55, ANO5, ANPEP, AP1S1, APOBEC3G, AQP7B, ARF5,
ARHGEF16, ARHGEF9, ARSI, ASB2, ASIC2, ASPA, ASPHD2, ATP10A, ATP12A, ATP5MC3, ATP5MG, ATP5PF, ATP6V0A4, ATXN7L3B, B4GALT6, BACC1, BARX1, BATF3, BAX, BBLN, BBS9, BCAS1, BCL7C, BEAN1, BEST1,
BET1, BHLHE22, BHLHE40, BIRC3, BOK, BTC, BZW2, C11orf96, C12orf57, CA10, CABCOCO1, CADM3, CADM4, CAMKV, CAPN3, CARD16, CASP4, CASQ2, CAV2, CCDC3, CCDC74B, CCKBR, CCL13, CCNI, CD163L1,
CD70, CDC42EP2, CDH13, CDH20, CDK5, CDX2, CFAP300, CHADL, CHDH, CHRM1, CHST1, CHST15, CHST6, CKAP4, CKMT1B, CLCN4, CLDN15, CLSTN2, CLTB, COG3, COL11A1, COL13A1, COL15A1, COL6A1, COLEC10,
COX4I1, COX6A1, COX7A2L, COXFA4L2, CPLX2, CRTAP, CRYBG2, CRYL1, CRYM, CSAG2, CSAG3, CST1, CST2, CSTB, CTBP2, CTSK, CTSS, CXorf65, CYB5R3, CYFIP2, CYP1B1, CYP7B1, DAAM2, DCAF12L2, DGCR6L,
DLK1, DLX2, DLX5, DPY19L2, DRC8, DTNBP1, DUSP15, EBPL, EDARADD, EDIL3, EEF1B2, EEF1D, EIF3E, ELAPOR2, ELAVL4, EMB, EPB41L3, EPHA10, EPHX2, EPS8L2, ETHE1, EVC, EXD2, FAM107B, FAM174B,
FAN1, FMO5, FNDC7, FOXF1, FOXF2, FSD1, FXYD6-FXYD2, GABRA3, GABRA5, GABRQ, GALNT11, GALNT14, GALNT5, GATA4, GCNT1, GCSAM, GDF7, GGT7, GJC3, GKN1, GNG10, GOLGA8A, GOLGA8B, GOLT1A, GPR17,
GPR19, GRM7, GSAP, GYPC, HACL2, HBQ1, HDHD5, HEMK2, HERC2, HILPDA, HLA-DMB, HLA-DRB1, HNRNPF, HOOK2, HORMAD1, HOXB3, HOXB5, HOXB7, HOXB8, HOXB9, HOXC10, HOXC11, HOXC12, HOXC6, HSPB1,
HSPB3, HUS1, IFI27L2, IGSF21, IGSF9B, IL10RA, IMPA2, INPP1, ITIH5, ITIH6, ITM2A, ITM2C, ITPA, JCAD, JPT1, JSRP1, KBTBD6, KCNK5, KHK, KIAA0930, KIAA1755, KIFC2, KIZ, KLK6, KLRC4-KLRK1,
L3MBTL4, LAPTM4B, LCN10, LENG8, LGALS1, LGALS12, LGALS3BP, LHX5, LMAN2, LMX1B, LRCOL1, LSM7, LSM8, LYSMD4, M6PR, MAOB, MAP3K9, MARCHF11, MARVELD1, MCF2L2, MIA, MPP3, MPV17, MPZL1, MRPL13,
MRPL33, MRPL51, MRPS25, MRPS9, MS4A8, MSRB2, MTMR7, MTURN, MYO1D, MYO3B, MYOT, MZT2A, N4BP2L1, NACA, NADSYN1, NAMPT, NAPEPLD, NAT16, NBEAL1, NCKAP5, NDRG1, NDUFA11, NDUFB2, NDUFB9, NDUFV3,
NEFL, NEFM, NEIL2, NENF, NETO1, NKAIN1, NOMO3, NQO1, NRBP2, NTMT2, NUPR1, OAT, OAZ2, OLFM1, OR2C1, OR2L13, OTUD1, P2RX5, P3H3, PABPC1, PAH, PAIP2, PCBP3, PCGF1, PCSK6,
PDE1C, PDE2A, PDHA1, PDIA5, PDPK1, PEAK3, PEBP1, PGRMC1, PHACTR3, PKMYT1, PLAGL1, PLBD2, PLCB4, PLEKHB1, PLPP1, PLPP4, PMM1, PNMA3, PODNL1, POLR2F, POMZP3, PPIB, PRELID2, PRELP, PRKCB,
PRR16, PRR32, PSG11, PTDSS1, PTGES, PTPN18, PTPRN, QTRT1, R3HDM4, RAB11FIP5, RABL2A, RAI2, RAMP1, RARA, RARG, RDH13, RNF103-CHMP3, RNF113A, RNF144B, RNF181, RORA, RPL10A, RPL12, RPL13A, RPL15,
RPL18, RPL18A, RPL23, RPL23A, RPL26, RPL3, RPL31, RPL34, RPL36, RPL36A, RPL37, RPL37A, RPL39, RPL41, RPL9, RPLP0, RPS11, RPS15, RPS16, RPS19, RPS19BP1, RPS2, RPS20, RPS24, RPS25,
RPS27, RPS4X, RPS6, RPS9, RPSA, RTN4RL2, RTP1, RUNDC3B, RXRG, S100A9, S100B, SAMHD1, SAP30, SAT2, SCN9A, SCRG1, SDSL, SEC61B, SEM1, SEMA4C, SEPTIN3, SGCA, SGCD, SH2D3C, SH3GL3,
SHISA4, SIRT2, SKOR2, SLC12A7, SLC1A6, SLC25A20, SLC25A39, SLC29A3, SLC35F3, SLC37A4, SLC39A4, SLC6A17, SLCO3A1, SLFN11, SLFN5, SMIM32, SMIM38, SNRPD2, SNRPN, SOX10, SP100, SSTR3, ST8SIA5, STAP2, STK26,
SULF2, SULT4A1, SVIL, TAC1, TAFA5, TARBP1, TBX3, TBX5, TG, TIMM10, TLR4, TMEM132C, TMEM132E, TMEM216, TMEM229B, TMEM255B, TMEM26, TNS1, TOP1MT, TPM1, TPT1, TRIM4, TRIM47, TRIM51, TRIM51G,
TRIM6-TRIM34, TRIM67, TRPC6, TSC22D4, TSHZ3, TSPOAP1, TUBG2, TYW1B, UPP1, UQCRB, USH1C, UST, VASP, VGF, VPREB3, VPS29, VWC2, VWF, WLS, YDJC, ZKSCAN1, ZNF593, ZNHIT1, ZP3

Down-regulated or lower (418):
BTBD7 EFCAB14 SOCS4 MBIP TMF1 NBPF1 ZNF439 FKTN RPAP3 ZNF85 ATPAF2 PRAG1 ZNF844 S100PBP ELF2 SLC35A3 ITCH MARCHF6 GPATCH2L MIS18BP1 IRS1 SETD2 FBXO45 MEAF6 AREL1
COL4A2 MAN1A2 LAMA5 ZNF559 STX17 RNF167 ZBTB22 B4GAT1 IFT81 DDIAS TASOR ZNF607 DCLRE1B LRRC40 ITGB4 ST7L ECT2 BRD7 CKAP2 ZNF100 MCM8 ZGRF1 DCAF7 NAA30 SF3B3
CENPN CENPS-CORT ERCC6 SKIC3 TIGD7 CCDC85C KIF5B KIF1B IQCE GLG1 AHCYL1 GRAMD1C UBAC2 NFYA ZNF200 ZNF292 TRIP11 ZNF329 CHID1 AIMP1 ARAP2 RBSN F3 NRDC MED9
RAB12 GBA2 ANAPC4 MBD1 FIBIN SMC4 RHOT1 GLI1 TSC2 ATXN1L PCCA TLE2 LRIF1 ZNF28 FPGT DOLK ZNF782 KIAA1143 TMEM25 SS18 C11orf68 AK5 PLTP TFDP2 HP1BP3
ZYG11B SLC4A4 PHC3 DDX49 ATAD2B LUC7L2 TM9SF3 FADD PNPLA2 SYVN1 PIP4P1 TADA2A RNF121 ATF7IP PKNOX1 H2AC19 DPY19L4 DIPK1A KCND3 ZNF569 RORB NECAB1 KCTD1 TRAPPC8 NOP14
SH3GLB1 STIL TP53BP1 SKIL ALG11 TEX46 SLC1A3 DEPDC1 CHSY1 TMTC2 MARCHF7 CAND2 DHRS4L2 GNAI3 LZIC OGG1 GLE1 PARG RGPD1 USP46 FRYL RPRD1A ZNF440 MTF2 PDK2
EXOSC6 CWF19L1 SNCAIP CDCA8 MAP7D3 MTOR MCL1 KIF20B KIAA0319L DNAJC3 TMEM222 LRRC10B POLA2 ARHGEF26 PRP4K TXNDC16 RWDD3 UBAP1 LDB2 MDGA1 ZSCAN12 TOR1A CIP2A DCAF16 ATP13A4
ZMYM1 PPM1M ZNF808 PICALM TBL1X KIF2C FXR1 CENPE SDR39U1 CEP192 UBE2G1 ZBED1 CHD1 ATP2A2 RUMY2 PI4KB RC3H2 GINS4 RMI1 LRP8 SASS6 NDC80 POLR2B IFI27L1 XRCC3
SRGAP2B DDI2 ZNF362 EPN1 ARHGEF28 KIF11 PGCKA1 REST INTS2 USP7 NCOA1 CTNND2 HAPSTR1 TSTD2 NUDT9 EGFR CDC7 DCAF10 SETX USP48 CACNA2D1 MSL2 ZFHX3 RB1CC1 RSRC2
SYNC BCL2 SETBP1 ZDHHC7 MED18 RRAD ADAT1 PDLIM5 FAM135A DROSHA ZC3H12C PAFAH1B1 UVRAG PRKD1 PPP6R3 CFAP73 STBD1 SLC19A1 TMEM200B TOX4 ADPRS PUM1 DLG5 GREB1L DHCR24
C1GALT1 LNPEP HSPA1A SEMA6A GTF2A1 CNPPD1 FMNL2 DHX36 METTL14 ZNF480 KLHL27 ABHD3 POLR1B PAAF1 TOP2A CAPN7 PMS2 VASH1 MBD4 SERPINI2 CDCA5 SEC24B KCNH3 MAPDA RAB14
RFX5 SORBS1 CEP350 AFG1L RABGAP1 TSC22D2 MAPK10 MXD4 NIPBL CEP85 SMG5 MED12 MYO1E POLD3 ZNF384 ZMYM4 ZNF429 TPP2 NAA40 ZNF486 IFT80 BBX BTAF1 STRBP RAB33B
ZNF510 BLTP2 RSF1 VRK1 GOLGA8B RND2 ERCC6L2 TBX6 PTPN12 TET1 ARHGEF39 AK2 PTX3 TEAD2 NOTCH2NLC ALDH6A1 TRIM69 FNBP1L BTBD3 SLK ZNF644 GET4 MARK2 TLK1 ZNF184
GVQW3 IGFBP5 ENTPD5 JUN AKAP10 KIF24 DNAJC13 G3BP1 AGO3 ZCCHC2 DLST GNAQ PCDHAC2 SRGAP2C ZNF528 PHIP NCALD AJUBA TSSK6 TAOK1 PDS5A PDRG1 EPB41 SUGP2 STT3B
DNAH8 PDE3B NFYC PMEPA1 CCNA2 COL4A1 PRKD2 TEAD1 RNF32 PRKAR2A CA12 CKAP2L XPR1 TAB2 ZNF780B ZNF506 DOCK4 LRIG2 XRRA1 DIPK1C PCNX3 ZNF431 SCG2 CPSF2 CCND2
ABCD3 ZNF883 RLF PPP1R8 RNASE1 HMGCS1 PIK3CA EMG1 PROX1 NCEH1 PCNX1 PGRMC2 DHRS4 NEDD4L NR1D2 PIGX ATP13A1 KDM2A CACHD1 ISY1-RAB43 NOVA1 ANKRD13C USP13 GPR107 CNGA3
GTF3C3 POMT2 PHF13 CCAR1 PRR11 GOLGA1 GCLM PPP1CA CHD8 HECTD1 POGLUT2 KCNJ2 SLC12A4 COASY EML5 GPSM2 NOTCH2 VPS52

Set: GSE153443 1 V 2 DECITABINE HUMAN
Study: GSE153443
